BRD-K61776140_-666_ASC_24.0_h_10.0_um
Homo sapiens, Harmonizome dataset LINCS L1000 CMAP Signatures of Differentially Expressed Genes for Small Molecules

Set type: small molecule perturbation
Association: gene-small molecule associations by differential expression of gene following small molecule perturbation
Measurement: gene expression by L1000 assay

Increased expression (35):
ABHD4 ALDH5A1 ARHGEF3 ATF3 ATP9A CD93 CFB CHST15 CLU CPD CTSB CTSL DEPP1 DHRS3 EMP1 FTH1 HMOX1 KCTD12 LEPR MID1 MMD MTSS1 NEAT1 NNMT PLPP3
SAT1 SDC2 SELENOP SERINC5 SPINT2 SQSTM1 SYT17 TMEM176B TMT1A TSC22D1

Decreased expression (18):
1060P11.3, CCNA2, CCNB2, CTSG, ELANE, FABP5, FLRT3, HOPX, ITM2A, NETO2, S100A12, SERPINB2, SFRP1, SH3BGRL3, SHCBP1, SRSF6, TMEM47, UBE2C
